MEP50 (DataSet_03_164)
Homo sapiens, KnockTF

Method: differential expression after knockdown or knockout of a transcription factor or cofactor; direction is not given

Most changed genes, in the source's order (500):
PAWR, WDR77, IGFBP3, AKAP12, LMO2, KRT6C, GPR158, LRRC31, HES6, NPC1, HIPK3, PHLDA2, NMI, BTG3, ATF3, ECM1, ALDH1A3, SCN1B, RHOB, GSTA2, HSD17B2, ANKH, ACTG2, INSIG1, COL4A1,
FGL2, SQLE, PRKCA, PTPRR, MAP3K8, AIF1, UBE2V1, CYP3A4, MMP13, CD69, DHCR24, RHOH, TGIF1, ERO1A, EGFR, STK39, FAS, TMPRSS2, ID1, MAPK6, CENPE, GSTT2, ABCC4, ACSL3, LSS,
MRPL33, TFRC, MMD, MXD1, S100A11, MYCN, HERC3, NCOA7, MED21, ACTN4, CLDN12, SLC15A2, TBC1D1, MOCOS, ALDH4A1, MX2, RCN1, LGALS8, CYP3A7, IL6, ME2, FYRD1, CA12, SSR3, MTDH,
B4GALT1, MTHFR, C1orf21, FN1, PKIB, CXADR, SLC9A6, CPSF6, KLF10, CCL5, ST6GALNAC1, KCNA3, PAQR5, LCP1, YWHAH, PGF, SLC12A1, MAPK15, GPI, EXO1, F2RL1, SLC22A1, GLRX2, IL1R1, SRP19,
MICAL1, MLLT3, SEC14L1, TSHB, ARHGDIA, TRAM2, MUC20, PLPP1, ENPP1, ELF3, JUND, PRKAR2B, LMAN1, VEGFB, CSTB, TNFAIP3, RAN, DSP, HSD17B12, SCAP, MTMR9, SEMA5A, GTF2E2, FKBP4, IFNGR2,
EGR3, EPHA1, HSD3B2, UBE2L3, CAPRIN1, ETV6, HOMER2, NSD1, RCAN1, ACADSB, LRRN1, KRT8, IFIT5, CDK4, SREBF2, VPS41, MEF2A, ZZZ3, PCDH1, ITGAV, ZAP70, ARRB2, KLK2, HEY1, ZNF267,
AKR1D1, THRA, SUSD6, BMPR1A, RNASE4, CPD, ATXN10, BLVRA, PGRMC1, BAK1, CRAT, STXBP1, PMM2, SQSTM1, KAT2B, ADORA2B, SSR1, ARID1A, MPZL1, PACSIN2, PIAS2, NENF, APOBEC3B, KLK4, ABHD2,
COLEC12, PTEN, SEC24A, CLGN, CREB3L2, RNF4, STUB1, PTPN21, AGL, ARHGEF12, ZNF148, MAGEA11, RPS6KA1, GEM, PRDX1, PPP1CB, C1D, PRR15L, SVIL, JUP, RNF2, RAB1A, SLC31A2, STS, MERTK,
SMS, ZFX, COMMD1, SRD5A3, MPHOSPH9, NCK1, FBXO7, TARBP1, PGM2, MDH1, ATP11A, PTPN11, LONRF1, SLC38A2, MCCC2, SRSF2, HYAL3, HPRT1, HK1, OXTR, PSMD14, RAD54L2, SLC22A3, CLDN8, AP1B1,
PHYH, MAZ, CALR, DSCC1, NUDT4, TPD52, PRKAA1, EMP2, IDE, ACAT2, FHL2, C1orf116, SNTA1, FASN, TACR3, MAF, HIP1, ARF1, PGM3, APP, MACROD1, PTPA, HSF1, VCL, PRKACB,
JUN, ATP6V1A, PTPN12, TIMP1, KDELR3, CAMKK2, QSOX1, UXT, SKP1, FLNA, SCNN1A, FCER2, DYNLL1, EXTL3, SELENBP1, MAPT, ARL1, EIF3I, ATF7, SEL1L, GSR, P4HB, UGT2B15, TXNIP, CALD1,
MGAT2, KCNAB1, DNAJC3, SLCO1B3, XBP1, HERC1, GCG, NSD2, NUP58, CREM, AGPAT2, BAZ1A, TCF7, IPO5, ACO1, RBMX, CYP51A1, HADHB, TFF2, GCLM, AP2S1, HS3ST1, H2AC6, TWF1, CYP19A1,
SORD, NFKB1, PAM, KDELR2, UBE2G1, ITGA3, IRF2, ARF6, NUBP1, PEPD, ESD, ADSS2, SRA1, ARHGAP11A, UBE2D3, WWP1, TRPM8, ZMIZ2, COX5A, GSK3B, RANBP9, FKBP5, SLC29A2, ENPP5, SHMT2,
PSMD8, KIF20A, MALT1, APC, CREB3, TAF9, LATS2, MDM2, IGF2, CRYZ, RAD50, HSD17B10, DNASE1L3, RBM14, CTSB, TEAD4, PKN1, KDM3A, ABCA5, RBX1, HELZ2, CDC25B, GAS2L1, RAB6A, SPDL1,
SPATC1L, LRRC14, ARHGEF5, SYNJ1, MRPS27, ZNF195, HMBS, NCOR2, GAPDH, PYGB, SPP1, ABCC1, RAP1B, PPIB, ADK, FAM3C, GGCX, TMED2, IMPA1, PIK3CB, SNX25, GALNT1, RAD9A, SEC61B, EXTL2,
PAK2, ADARB1, HSPA4, STK17B, PMAIP1, HTATIP2, PLCB4, KDM4C, CD302, HLA-E, MYC, HSPA5, ARCN1, ANP32A, IDI1, TRPV6, YWHAZ, CCNA2, ARID5A, PSMA1, CDC27, PXN, SLC4A3, PDHA1, ETFA,
NCOA6, TRA2B, RASA1, TOB1, SORT1, ATF4, CARM1, DYRK1A, BRCA1, SMAD3, ACAT1, MAP3K11, GFER, AP3S1, PPP2CB, KTN1, GADD45G, TMC6, TRPV5, UAP1, LAMA4, SENP1, PDLIM7, SMARCD1, SORBS3,
SRD5A1, PELP1, WDHD1, DNTTIP2, NR4A1, EEF1E1, PSMC3, CACNB3, RUNX2, DHPS, NDRG1, CDC25C, NAIP, HSPD1, PAQR6, WWTR1, UBE2K, PAK1IP1, RBPJ, ENO2, COPS3, ATAD2, LPP, TRIM68, ROR1,
TBC1D10A, RELA, COX17, SLC26A2, LAT2, HLA-DOA, GSN, FTH1, EHMT2, ATP1A1, NAT1, NSF, PGK1, CPS1, PPP2R1B, SNX19, CCNG2, RPAP3, ATP2B4, HMGCL, SERP1, CDKL5, SYT1, OCLN, AZGP1,
PSMA5, RALB, ADAM9, NDUFA12, CCNC, PML, GNL1, AQP5, GLUD1, PIAS3, LOXL2, TNRC6B, CTH, NCKAP1L, HSPA8, PPIP5K2, ARPC3, AGR2, P4HA1, RIPK4, DCAF6, TMF1, NDUFA9, HSD3B1, NRIP1
